LJP009 MCF7 24H-KIN001-220-3.33
Homo sapiens, Enrichr library LINCS L1000 Chem Pert

Set type: genes differentially expressed after treatment with a drug or compound
Resource: https://clue.io/

Up-regulated or higher (74):
- FABP4 (fatty acid binding protein 4)
- GAGE3
- MVP (major vault protein)
- UROD (uroporphyrinogen decarboxylase)
- LCN2 (lipocalin 2)
- EFEMP1 (EGF-like fibulin extracellular matrix protein 1)
- AMOTL2 (angiomotin like 2)
- PDCD4 (programmed cell death 4)
- TBC1D9 (TBC1 domain family member 9)
- FST (follistatin)
- PALLD (palladin, cytoskeletal associated protein)
- PTGDS (prostaglandin D2 synthase)
- TENT5A (terminal nucleotidyltransferase 5A)
- AZGP1 (alpha-2-glycoprotein 1, zinc-binding)
- CDKN1C (cyclin dependent kinase inhibitor 1C)
- FOSL1 (FOS like 1, AP-1 transcription factor subunit)
- H2AC6 (H2A clustered histone 6)
- VDAC1 (voltage dependent anion channel 1)
- IGHM (immunoglobulin heavy constant mu)
- DNAJC6 (DnaJ heat shock protein family (Hsp40) member C6)
- AKAP8L (A-kinase anchoring protein 8 like)
- HBD (hemoglobin subunit delta)
- CAV1 (caveolin 1)
- SRGN (serglycin)
- HEPH (hephaestin)
- CDKN1A (cyclin dependent kinase inhibitor 1A)
- PHLDA2 (pleckstrin homology like domain family A member 2)
- CXCL13 (C-X-C motif chemokine ligand 13)
- H1-2 (H1.2 linker histone, cluster member)
- PCCA (propionyl-CoA carboxylase subunit alpha)
- MT1G (metallothionein 1G)
- TMEM47 (transmembrane protein 47)
- APOD (apolipoprotein D)
- SCPEP1 (serine carboxypeptidase 1)
- CRYAB (crystallin alpha B)
- CD36 (CD36 molecule (CD36 blood group))
- DDIT4 (DNA damage inducible transcript 4)
- ZMYND8 (zinc finger MYND-type containing 8)
- KLHL21 (kelch like family member 21)
- TCF7L2 (transcription factor 7 like 2)
- AHSP (alpha hemoglobin stabilizing protein)
- MT1X (metallothionein 1X)
- MEAF6 (MYST/Esa1 associated factor 6)
- EFS (embryonal Fyn-associated substrate)
- MIR22HG (MIR22 host gene)
- RND3 (Rho family GTPase 3)
- CCND2 (cyclin D2)
- CFD (complement factor D)
- RARRES1 (retinoic acid receptor responder 1)
- HTATIP2 (HIV-1 Tat interactive protein 2)
- OLFM4 (olfactomedin 4)
- LEF1 (lymphoid enhancer binding factor 1)
- CAV2 (caveolin 2)
- XK (X-linked Kx blood group antigen, Kell and VPS13A binding protein)
- SNAI2 (snail family transcriptional repressor 2)
- MARCHF8 (membrane associated ring-CH-type finger 8)
- CCNG2 (cyclin G2)
- VNN1 (vanin 1)
- SLC38A1 (solute carrier family 38 member 1)
- VWA5A (von Willebrand factor A domain containing 5A)
- SCUBE2 (signal peptide, CUB domain and EGF like domain containing 2)
- FCGBP (Fc gamma binding protein)
- GSN (gelsolin)
- NELL2 (neural EGFL like 2)
- AMFR (autocrine motility factor receptor)
- CTH (cystathionine gamma-lyase)
- AOX1 (aldehyde oxidase 1)
- SQSTM1 (sequestosome 1)
- ANGPT1 (angiopoietin 1)
- IRS1 (insulin receptor substrate 1)
- TPM2 (tropomyosin 2)
- WSB1 (WD repeat and SOCS box containing 1)
- TM4SF20 (transmembrane 4 L six family member 20)
- H2BC5 (H2B clustered histone 5)

Down-regulated or lower (54):
- FOXM1 (forkhead box M1)
- TOPBP1 (DNA topoisomerase II binding protein 1)
- CDK2 (cyclin dependent kinase 2)
- ASPN (asporin)
- OXA1L (OXA1L mitochondrial inner membrane insertase)
- SFTPC (surfactant protein C)
- SDC2 (syndecan 2)
- TIMM9 (translocase of inner mitochondrial membrane 9)
- SFTPB (surfactant protein B)
- OLR1 (oxidized low density lipoprotein receptor 1)
- MLF2 (myeloid leukemia factor 2)
- RFC5 (replication factor C subunit 5)
- TNFSF10 (TNF superfamily member 10)
- HEY1 (hes related family bHLH transcription factor with YRPW motif 1)
- CDK1 (cyclin dependent kinase 1)
- MOXD1 (monooxygenase DBH like 1)
- CLDN10 (claudin 10)
- A2M (alpha-2-macroglobulin)
- TNFAIP6 (TNF alpha induced protein 6)
- C3 (complement C3)
- DCK (deoxycytidine kinase)
- DOK5 (docking protein 5)
- SAMSN1 (SAM domain, SH3 domain and nuclear localization signals 1)
- SERPINA1 (serpin family A member 1)
- IFIT1 (interferon induced protein with tetratricopeptide repeats 1)
- FABP7 (fatty acid binding protein 7)
- SCGB1A1 (secretoglobin family 1A member 1)
- TOP2A (DNA topoisomerase II alpha)
- RNASE1 (ribonuclease A family member 1, pancreatic)
- MUC16 (mucin 16, cell surface associated)
- UBE2C (ubiquitin conjugating enzyme E2 C)
- CBR3 (carbonyl reductase 3)
- SLC39A8 (solute carrier family 39 member 8)
- MELK (maternal embryonic leucine zipper kinase)
- SFTPA2 (surfactant protein A2)
- KCNJ15 (potassium inwardly rectifying channel subfamily J member 15)
- PNMA2 (PNMA family member 2)
- CD74 (CD74 molecule)
- RGCC (regulator of cell cycle)
- ST3GAL6 (ST3 beta-galactoside alpha-2,3-sialyltransferase 6)
- COPS7A (COP9 signalosome subunit 7A)
- PLK1 (polo like kinase 1)
- MSLN (mesothelin)
- EMX2 (empty spiracles homeobox 2)
- CLEC5A (C-type lectin domain containing 5A)
- PXMP2 (peroxisomal membrane protein 2)
- TMPO (thymopoietin)
- SPON1 (spondin 1)
- ARHGAP26 (Rho GTPase activating protein 26)
- POLE2 (DNA polymerase epsilon 2, accessory subunit)
- NR1H2 (nuclear receptor subfamily 1 group H member 2)
- MGLL (monoglyceride lipase)
- LPAR6 (lysophosphatidic acid receptor 6)
- ALOX5AP (arachidonate 5-lipoxygenase activating protein)
